BRD-K40452322
Homo sapiens, Harmonizome dataset LINCS L1000 CMAP Chemical Perturbation Consensus Signatures

Set type: small molecule perturbation
Association: gene-small molecule associations by differential expression of gene following small molecule perturbation
Measurement: gene expression by L1000 assay

Increased expression (258):
DDX17, ATRX, PRKAR1A, EIF4G2, PTPN13, RPL30, WWP1, UBE3A, DDX5, ZC3H11A, GTF2H2B, RBM26, RPL6, DMXL1, ZNF268, ZNF180, RO60, UBE2G1, RPS4X, PUM2, RAB11A, RPL37, SLC35E2B, ALDH5A1, SRPK1,
SERINC5, HNRNPA2B1, SH3BGRL, CLEC4E, CYP39A1, PHIP, TERF1, THAP10, GABRA4, MED14, ADAM23, LINC00667, REV1, CDK2, STAU2, TLK1, BCHE, PIEZO2, PGRMC2, RANBP2, ARHGAP32, KIR2DL4, SSPN, TUSC3, YTHDC2,
CNOT6, IL20RA, NARS1, CBX5, FAM234B, GPLD1, TMPO, HNRNPH3, NUP153, PGAP4, XPO1, SLC16A2, NACA, RPLP0, SUPT7L, MARF1, NBEA, FAM174B, ARFGEF2, THUMPD1, ZNF623, SPG11, ARHGEF26, ZNF280D, CROT,
MCCC2, EFS, CST5, RPS23, NF1, KIF13A, FZD3, NEMF, SPOP, PCGF3, ETFDH, CSAD, RPS24, MEIS2, AQR, PTGES3, APOL6, RPL23A, IKZF2, CDH1, RAB5B, KCTD3, API5, KCNA1, MAP2K4,
PRRC2C, STX6, WDFY3, MAGI1, CMAS, DCT, OGT, MIA3, HNRNPU, PIKFYVE, CPEB3, BMPR1A, RPL37A, RFNG, USP10, DELE1, POLR1HASP, TUG1, SV2B, XPOT, ADCY7, PRDM10, POLR3E, RPS18, KMO,
SOS1, RBM41, HSPH1, PKP2, ADAM22, STARD5, ZNF112, PRKD1, PLA2G12A, NOAZFP, APOOL, VPS54, ZNF532, RARS1, DMD, DENND1B, ZNF638, KCNN2, RGS17, GLOD4, CCDC91, NCOR1, PMS1, RPL31, DENND4A,
RFPL3, VEGFA, PANK3, MTMR9, MYRIP, FOLH1B, RALYL, PSIP1, CYP4F3, TAS2R8, HMBOX1, FEM1B, HNRNPH1, COL4A5, TMEM268, DOCK10, ANKH, FAM13B, ACADSB, BRWD1, CAMSAP2, RNF111, SBSPON, SETD6, TRIM22,
NTNG1, TAT, PTH2R, RPS15, CBX1, VPS13C, UBR2, DNAJA1, TRAPPC13, NAP1L2, MC5R, MAP3K9, GK3, CBFB, AP5M1, RPL39, FRY, UNC93A, TMEM131, ARNT2, FMR1, PCMTD2, ZNF236, NEK1, RPS27,
DICER1, IFI16, ADNP, ANO1, ERBIN, PIAS1, BRCA1, NSMAF, CASD1, CHRM2, MTX2, MGAM, NBR1, ZNF141, AUTS2, HSPA4L, CAPZA1, TMOD2, GOLPH3, ADGRG6, ISOC1, CYP2B6, UBXN2B, TAAR2, INVS,
USP6NL, EHD3, NEK9, TRIM14, BTBD18, SMARCA2, PHLPP2, SAYSD1, ANXA9, HNRNPR, SLC16A6, FGF4, ZNF227, CNOT1, GPRASP3, GAS2, WBP11, XPO7, SORCS3, GJA1, HNRNPA3, ZBTB24, DSC1, MDN1, SRP9,
PGK1, OR12D3, FHOD3, ZNF510, MECP2, RAPGEF4, SMCHD1, ALG13

Decreased expression (426):
CCDC85B, AGAP2, UCP3, UBE2S, MOSPD3, NFKBIL1, ERCC2, PITPNM1, PPP1CA, WFDC8, GPR37L1, NDUFS7, KCNQ1DN, AK1, ACTR5, POLR2L, RUVBL2, GPX3, EMD, DAPK3, ISOC2, CORT, ASIC4, ZFPL1, SIX5,
POU3F4, POFUT1, IQCC, CDH15, NDUFB7, PEX16, KANK3, TP53TG5, CRLF1, SFXN3, PLCH2, PDCD1, RPS6KB2, LDHC, TMEM160, DCUN1D2, DYRK1B, FIBP, UBE2M, APC2, CES1P1, CFAP410, PSMD13, AP2S1, NTN3,
RALY, USF2, CORO1B, NDUFS8, RNF126, SCAND1, TAOK2, MAP4K2, NSMF, SSTR5, KDM5B, VCX2, ETFB, FGF17, CHRNG, PCYT2, ADCY8, ARPC5L, DLST, EEF1AKMT2, PRMT7, MORN1, NKX2-8, KIF1C, GPR135,
SSNA1, SEMA6C, ASB6, ADAMTS7, A4GALT, ENTPD2, TLX2, YIF1A, BBLN, NDUFV1, U2AF1, SAA3P, GPATCH3, TULP1, TFPT, MECR, RRAS, PLPPR3, POU2F2, MVD, ADRA2C, SYP, BIN1, CDKN2D, PRKCZ,
NCAPH2, PTGES2, POLD2, PLTP, CCDC106, MAP1LC3C, CLCN1, STK11, SLC7A10, TUSC2, MAFK, ARPC1B, IL3RA, AKAP8L, OSGIN1, NAB2, CTNNBIP1, MAP2K2, RNF126P1, RHAG, KRT3, CLASRP, PNMA3, THEMIS2, FLT4,
CLDN5, SAC3D1, CSF1, KCNIP2, TWF2, PRR7, CCDC28B, ATP13A2, LIPE, CD79B, SLC18A3, ARL6IP4, EPN1, SPEF1, PDZD7, ZNF205, IFI30, MPG, MIIP, POLL, RENBP, AURKAIP1, TAF10, MAPK3, CEBPE,
BTN2A3P, HOXC8, AKAP4, ACTL7B, HNF4A, HOXB3, LIMK1, YKT6, ZNF556, LSM4, HOXD12, ECSIT, CLPTM1, PSD, CYP2W1, VEGFB, ENDOG, MAX, MYOD1, PPP4C, NPC2, LLGL1, ADGRB1, TPPP, BCL7B,
SDHAF1, MXD4, APOBEC3F, SIRT2, ROBO4, PRMT1, RBM17, CDX2, ELAVL3, KCNG1, PLCB3, WSCD1, DBP, BOK, ATP5F1D, PYY, GIPC1, IGF2-AS, P3H3, HTR6, OBSCN, SLC50A1, NPAS1, CENPO, CCND3,
PRDM8, ITGA2B, GP1BB, GFER, BIRC5, CHRNA10, NOP14-AS1, LSM7, GDF2, S100A5, PYY2, ARPC4, GRAP2, TALDO1, LILRA4, GBX2, SLC2A8, MARCHF2, COPE, TMEM222, TUBA4B, PSTPIP1, TNIP1, LRCH4, PLA2G15,
KCNG2, RHOB, IKZF4, ICAM4, ZNF787, GSDMD, NPDC1, ARF5, EVX1, CNPY4, UBTD1, MYL3, GCHFR, TCAP, PRDM16, CDKN1C, RYR1, MRAS, GEMIN7, HAMP, NPPA, RCC1, S1PR2, BCL2L11, CLDN9,
RABAC1, ROBO3, SLC9D1, TPSD1, DEXI, INO80B, HCN2, ITGB3, MLXIPL, ELOB, KCNQ3, RAC3, RIN1, GNG7, GCAT, THAP3, CDK5, CST3, NPM3, SPATA2L, ERCC1, SNRNP40, POM121, MXRA7, GIT1,
RIC8A, PIH1D1, GNAT1, APOA4, TUT1, SLC39A4, TSR3, NDUFA3, TONSL, TMEM59L, BUD23, OR3A2, BBOF1, BBC3, GSTM2, CTNS, CYP2A13, GRTP1, MMP17, FURIN, CYTH3, PRSS53, FNDC4, ANXA6, NMB,
DNAJC1, NPR1, ZFP36L2, PHLDB1, TCF15, ROM1, LYL1, CRACDL, RAD9A, PCSK1N, ANKRD2, SNTG2, ZNHIT1, SYT5, GDAP1L1, OXCT2, SNAPC2, AP5Z1, CD1C, METRN, ZMYND10, CEBPA, GLP1R, GAMT, NAA10,
RNF25, FSHB, BRMS1, P2RX3, DUX4L8, KCNQ4, REEP2, SERGEF, PLD3, CACNA1B, FAM182A, GATD3, MYL9, RECQL4, BUD31, CPNE7, DNASE2, PFDN6, PLEKHA4, DRAP1, SYMPK, SLC52A1, TCEA2, SNRPD2, PALLD,
B4GALT7, AMBRA1, STK16, CHRNB2, TNFSF13, GZMM, STMN3, RFX2, UBXN1, CD2BP2, NELFB, FAM171A1, ALKBH4, RETSAT, SLC35C1, MGAT1, AKT2, TRIM15, PAFAH1B3, VRK3, EXTL1, PTGDS, ABCF3, OPRL1, NFKBIB,
ACP2, HIF3A, DHCR7, PNPLA2, PICK1, UBXN6, ZNF593, RASGRP2, CDKN2B, FZD8, ERF, LILRB3, INS, UAP1L1, TIMM10, CLCF1, RNLS, MAG, RHOF, MYL10, DGAT1, PHF7, TRNAU1AP, AKR1A1, MBD3,
CHST12, YIPF2, LAPTM4B, FGF6, AGER, PPAN, CLTCL1, RER1, FAM107A, AAMP, RAB3IL1, SPAG8, HRAS, ABHD8, GALE, LAGE3, ARHGEF1, DGKZ, RALGDS, FANCA, GLRX5, ABCA7, CDK5R2, MADCAM1, MATN4,
DBH
